Set: Doxorubicin (hydrochloride)_HCT15
Species: Homo sapiens
Database: Harmonizome dataset Tahoe Therapeutics Tahoe 100M Perturbation Atlas
Description: Doxorubicin (hydrochloride) perturbation in HCT15 cell line (Tahoe Therapeutics)
Set type: drug perturbation
Association: gene-drug perturbation associations by differential expression of gene following drug perturbation
Measurement: gene expression by RNA-seq

Increased expression (100):
HSP90B1 P4HB PRELID2 EEF2 HSPA5 PCBP2 TXNRD1 RAD51B GBE1 SEC31A GOLGA4 CANX HDLBP MYH9 AKAP9 POLR2A ZNF638 LRBA TMTC2 KDM4C SLC7A11 TTC3 COG6 OGA BNIP3L
MCL1 SUCO HELZ APLP2 SEC24D ZFAND3 PIK3C2A MON2 DYNC1H1 NBAS ARF4 PDIA3 ANKRD11 GFPT1 IMMP2L TBC1D22A NUP58 KMT2C FHIP1A TNKS ZC3H11A FNDC3B BIRC6 TAF15 SRP54
GOLGB1 KIAA1217 DSCAM USP37 ASNS LCOR ANKHD1 CDK19 CNOT1 SQSTM1 COPB1 MBD5 SMG1 BBX YME1L1 PPP1R15A SPTAN1 IARS1 COG5 ARL5B PTEN ZSWIM6 TMEM41B KDM6A N4BP2L2
CTNND1 COPA TBC1D5 HYOU1 YEATS2 TRIP12 SUPT5H SND1 GIGYF2 TOR1AIP2 TNFRSF10B YTHDC1 BRD2 UBA6 ZNF654 CTNNA1 PGM3 TFG VMP1 HIVEP2 AP3B1 RARS1 HNRNPC PMM2 PDIA4

Decreased expression (100):
PTMA FAT1 GAPDH TPT1 HSP90AA1 TMSB10 NDRG1 AHNAK ENO1 MT2A KRT18 RPS8 TPM4 RPL35A KRT19 S100A10 RPS6 SCD EPCAM FTL RACK1 RPS27A S100A9 ACTG1 ERRFI1
IFITM3 DCBLD2 S100A6 NUCKS1 HMGA2 CCND1 TUBA1B SERPINB1 RPLP2 TOP2A RPLP0 RPL36 RPS3 H1-0 CDCP1 CADPS POTEF RPL26 RPL19 PHLDA1 RPL34 HMGB1 RPL5 RPL9 RPL12
RPL18 RPLP1 LMNA RPL30 RPS16 SH3BP4 TUBB LOC112694756 RPL32 FRMD5 SERBP1 RPS19 HMGA1 RSL1D1 RPS13 SLC25A37 RPS29 RPL37A IFITM2 RPL28 HLA-B ITGA2 DIAPH2 RPL35 FBXL2
IGFBP4 SERINC5 BACE2 RPS27 PHLDB2 PTPRF PA2G4 MYL12A NPEPPS H1-4 RPL8 VDAC1 ASPM NFAT5 PKM YBX3 ITGB4 TMEM123 CD55 SMARCC1 MKI67 RPS24 NOP56 PCDH7 RNF43
